Organism: Rattus norvegicus
Source: Enrichr library TG GATES 2020
Set type: genes differentially expressed in rat or human cells and tissues after a compound
Resource: https://toxico.nibiohn.go.jp/english/

Genes (34):
Mdh1, Zdhhc2, Klf9, Hamp, Dgkd, Ddah1, Cd5l, Spink1, Lbp, Pla2g2a, Acaca, Mmd2, Wsb1, Acsm5, Rbm15, Tead1, Rgs3, Id4, Ddc, Abhd2, Tmem248, Efna5, Wdr73, Lgsn, Ppm1k,
Lrrn4, Hsp90ab1-ps23, Vnn1, Cmc1, Bcl6, Pim3, Nr0b2, Rgs16, P2rx4

Gene list: 14d MFM
